Organism: Homo sapiens
Source: Enrichr library LINCS L1000 Chem Pert
Set type: genes differentially expressed after treatment with a drug or compound
Resource: https://clue.io/

Up-regulated or higher (171):
A2M, ABL1, ACKR3, ADAMTS1, ADH1B, ADIRF, AGPAT1, AIF1, AKR7A3, ALDH1A2, ALDH5A1, AP3S1, ASAP2, ASPN, ASS1, ATF3, BANK1, BCAM, BEX1, C1orf54, C3, CALD1, CCL2, CCL20, CCN2,
CD74, CD93, CEACAM8, CES1, CFB, CFI, CLEC4A, COL1A1, COL6A1, COXFA4L2, CTSS, CXCL10, CXCL13, CXCL8, CYBRD1, DEFA4, DKK3, DNAJC6, DNPH1, DSE, DST, EGR1, EGR3, EIF5A, EMP1,
ENTPD1, ESR1, F13A1, FABP6, FBLN1, FGF13, FILIP1L, FN1, FOSB, GADD45B, GAGE3, GAS6, GPNMB, H1-2, HBE1, HBEGF, HCK, HLA-DOB, HLA-DQA1, HLA-DQB1, HMOX1, HSPA6, IDH2, IDS, IFI30,
IFITM1, IGFBP2, IGFBP3, IGFBP5, IGFBP7, IGHM, IGL, ITGA4, ITM2C, KCNJ2, KCNK3, LAMP1, LAMP2, LAMP3, LAMP5, LAPTM5, LBH, LDOC1, LEF1, LYN, MAFF, MAGEA12, MAGEA3, MAGEA6, MAN1A1,
MDK, ME2, MEF2C, METRN, MFSD1, MMP10, MMP9, MXI1, MXRA7, MYC, NQO2, NR4A2, NR4A3, OLFM4, ORM1, PAFAH1B3, PCBP2, PCOLCE2, PEG3, PLAGL1, PLD3, PLVAP, PRAME, PRKAR2B, PSENEN,
PSMB9, PSPH, PTGS1, PTPRC, PTPRO, QPCT, RAB31, RBP1, REG1A, RGS10, RGS16, RNASE1, RNF130, RNF144A, ROBO1, SCGB1A1, SCNN1A, SDC2, SELENOP, SERPINA1, SERPINA3, SERPINA5, SERPINF1, SFRP4, SFTPA2,
SLC6A8, SNN, SNX10, SOX17, SPARCL1, SSR4, TGFBI, THY1, TIMP3, TMOD1, TMT1A, TNFAIP3, TPP1, TRBC1, TSPAN7, TUSC3, VAV3, VEGFA, WT1, XIST, ZBED2

Down-regulated or lower (85):
ACBD3 ADO AKAP1 AMD1 AQP3 ASCC3 ATMIN ATP1B1 AURKA B3GNT1 BLMH CA12 CALM1 CANT1 CBR3 CCNA2 CDC20 CDC25B COG2 CTBP2 CXCL14 DKK1 DLG5 DLGAP5 HNRNPH3
HOPX HPGD HSPA2 HSPA8 HSPH1 JADE2 KANK1 KCNN4 KEAP1 KIF14 KIFBP KRT14 LBR MAPK6 MARCKSL1 MRPS2 MTERF3 MYBPC1 MYO10 NOL11 NOP56 NOTCH2 PARP2 PCNA PKP1
PLAAT3 PLK1 PNP POLE2 POSTN PRPF4 PSMD11 RAB4A RAE1 RASA1 RBPMS RGS2 RIN2 RIOX1 RRS1 S100A10 SFN SLC1A1 SLC5A3 SNRPB2 SOX4 SUV39H1 SYNCRIP TFAM TLE1
TMEM97 TMX4 TRA2B TRAPPC3 TUBB4B TXLNA UBE2C USP1 USP7 VGLL4

Set: LJP005 PC3 24H-CGP-60474-0.37
